Organism: Homo sapiens
Source: Enrichr library Proteomics Drug Atlas 2023
Set type: proteins whose abundance changes after treatment with a compound
Resource: https://www.nature.com/articles/s41587-022-01539-0

Up-regulated or higher (145):
- ABCA13 (ATP binding cassette subfamily A member 13)
- ADGRF1 (adhesion G protein-coupled receptor F1)
- ADGRG1 (adhesion G protein-coupled receptor G1)
- ADIRF (adipogenesis regulatory factor)
- AHNAK2 (AHNAK nucleoprotein 2)
- AKNA (AT-hook transcription factor)
- ALPK1 (alpha kinase 1)
- ARG2 (arginase 2)
- ARHGEF2 (Rho/Rac guanine nucleotide exchange factor 2)
- ARHGEF40 (Rho guanine nucleotide exchange factor 40)
- ATL1 (atlastin GTPase 1)
- AZI2 (5-azacytidine induced 2)
- CADPS2 (calcium dependent secretion activator 2)
- CBR1 (carbonyl reductase 1)
- CCDC158 (coiled-coil domain containing 158)
- CDH1 (cadherin 1)
- CDKN1B (cyclin dependent kinase inhibitor 1B)
- CHKA (choline kinase alpha)
- CLGN (calmegin)
- CNTROB (centrobin, centriole duplication and spindle assembly protein)
- COL14A1 (collagen type XIV alpha 1 chain)
- CTHRC1 (collagen triple helix repeat containing 1)
- DHRS2 (dehydrogenase/reductase 2)
- ELF3 (E74 like ETS transcription factor 3)
- ELL2 (elongation factor for RNA polymerase II 2)
- ERAP1 (endoplasmic reticulum aminopeptidase 1)
- ERN1 (endoplasmic reticulum to nucleus signaling 1)
- ESRP1 (epithelial splicing regulatory protein 1)
- F2 (coagulation factor II, thrombin)
- F5 (coagulation factor V)
- FAAH (fatty acid amide hydrolase)
- FAM107B (family with sequence similarity 107 member B)
- FGB (fibrinogen beta chain)
- FLYWCH1 (FLYWCH-type zinc finger 1)
- FTH1 (ferritin heavy chain 1)
- GDF15 (growth differentiation factor 15)
- GFPT1 (glutamine--fructose-6-phosphate transaminase 1)
- GHITM (growth hormone inducible transmembrane protein)
- GOT1 (glutamic-oxaloacetic transaminase 1)
- GPT2 (glutamic--pyruvic transaminase 2)
- GRPEL2 (GrpE like 2, mitochondrial)
- GTPBP2 (GTP binding protein 2)
- HBA1 (hemoglobin subunit alpha 1)
- HDAC5 (histone deacetylase 5)
- HEMK1 (HemK methyltransferase 1, mitochondrial release factors N(5)-glutamine)
- HINT2 (histidine triad nucleotide binding protein 2)
- HNRNPU (heterogeneous nuclear ribonucleoprotein U)
- HOXB9 (homeobox B9)
- IBTK (inhibitor of Bruton tyrosine kinase)
- ICAM1 (intercellular adhesion molecule 1)
- IFRD1 (interferon related developmental regulator 1)
- IGFBP5 (insulin like growth factor binding protein 5)
- ISOC2 (isochorismatase domain containing 2)
- ITGA3 (integrin subunit alpha 3)
- ITPKB (inositol-trisphosphate 3-kinase B)
- KDM6B (lysine demethylase 6B)
- KIAA1191 (KIAA1191)
- KLF4 (KLF transcription factor 4)
- KLK6 (kallikrein related peptidase 6)
- LAMA3 (laminin subunit alpha 3)
- LAMA5 (laminin subunit alpha 5)
- LAMB2 (laminin subunit beta 2)
- LAMC2 (laminin subunit gamma 2)
- LARP6 (La ribonucleoprotein 6, translational regulator)
- LGALS3 (galectin 3)
- LRATD2 (LRAT domain containing 2)
- LTBP3 (latent transforming growth factor beta binding protein 3)
- MAP1B (microtubule associated protein 1B)
- MAP2 (microtubule associated protein 2)
- MCFD2 (multiple coagulation factor deficiency 2, ER cargo receptor complex subunit)
- MICAL2 (microtubule associated monooxygenase, calponin and LIM domain containing 2)
- MKNK2 (MAPK interacting serine/threonine kinase 2)
- MOCOS (molybdenum cofactor sulfurase)
- MRPL50 (mitochondrial ribosomal protein L50)
- NIBAN1 (niban apoptosis regulator 1)
- NIT1 (nitrilase 1)
- NOL3 (nucleolar protein 3)
- NRP1 (neuropilin 1)
- NT5E (5'-nucleotidase ecto)
- NTSR1 (neurotensin receptor 1)
- NUCKS1 (nuclear casein kinase and cyclin dependent kinase substrate 1)
- PACC1 (proton activated chloride channel 1)
- PCDH1 (protocadherin 1)
- PCK2 (phosphoenolpyruvate carboxykinase 2, mitochondrial)
- PDCD4 (programmed cell death 4)
- PDE2A (phosphodiesterase 2A)
- PEX7 (peroxisomal biogenesis factor 7)
- PGPEP1 (pyroglutamyl-peptidase I)
- PLAU (plasminogen activator, urokinase)
- PLEK (pleckstrin)
- PLEKHG1 (pleckstrin homology and RhoGEF domain containing G1)
- PNPLA8 (patatin like domain 8, phospholipase A2)
- POLH (DNA polymerase eta)
- POLR2M (RNA polymerase II subunit M)
- PRG4 (proteoglycan 4)
- PSAP (prosaposin)
- PTPRF (protein tyrosine phosphatase receptor type F)
- PYGM (glycogen phosphorylase, muscle associated)
- QSOX1 (quiescin sulfhydryl oxidase 1)
- R3HDM4 (R3H domain containing 4)
- RBCK1 (RANBP2-type and C3HC4-type zinc finger containing 1)
- RBPJL (recombination signal binding protein for immunoglobulin kappa J region like)
- RIOK3 (RIO kinase 3)
- RNASE4 (ribonuclease A family member 4)
- RNF13 (ring finger protein 13)
- ROBO3 (roundabout guidance receptor 3)
- S100A14 (S100 calcium binding protein A14)
- SDSL (serine dehydratase like)
- SEPHS2 (selenophosphate synthetase 2)
- SESN2 (sestrin 2)
- SGMS1 (sphingomyelin synthase 1)
- SGTB (small glutamine rich tetratricopeptide repeat co-chaperone beta)
- SHANK2 (SH3 and multiple ankyrin repeat domains 2)
- SLC1A4 (solute carrier family 1 member 4)
- SLC30A1 (solute carrier family 30 member 1)
- SLC35F6 (solute carrier family 35 member F6)
- SLC38A1 (solute carrier family 38 member 1)
- SLC38A2 (solute carrier family 38 member 2)
- SLC44A2 (solute carrier family 44 member 2 (CTL2 blood group))
- SLC67A1 (solute carrier family 67 member 1)
- SLC6A9 (solute carrier family 6 member 9)
- SLC7A1 (solute carrier family 7 member 1)
- SLC7A11 (solute carrier family 7 member 11)
- SLC7A5 (solute carrier family 7 member 5)
- SLFN5 (schlafen family member 5)
- SMPDL3B (sphingomyelin phosphodiesterase acid like 3B)
- STC2 (stanniocalcin 2)
- SYNE3 (spectrin repeat containing nuclear envelope family member 3)
- SYT1 (synaptotagmin 1)
- SYTL1 (synaptotagmin like 1)
- THSD4 (thrombospondin type 1 domain containing 4)
- TMEM59 (transmembrane protein 59)
- TMOD2 (tropomodulin 2)
- TNFRSF10B (TNF receptor superfamily member 10b)
- TNFRSF1A (TNF receptor superfamily member 1A)
- TNFRSF21 (TNF receptor superfamily member 21)
- TRIM16 (tripartite motif containing 16)
- TRIM2 (tripartite motif containing 2)
- TRIM36 (tripartite motif containing 36)
- TYMP (thymidine phosphorylase)
- ULBP1 (UL16 binding protein 1)
- UPP1 (uridine phosphorylase 1)
- VGF (VGF nerve growth factor inducible)
- ZNF460 (zinc finger protein 460)
- ZNF689 (zinc finger protein 689)

Down-regulated or lower (148):
- TCTN3 (tectonic family member 3)
- PPME1 (protein phosphatase methylesterase 1)
- PCLAF (PCNA clamp associated factor)
- BIRC5 (baculoviral IAP repeat containing 5)
- TTK (TTK protein kinase)
- CDCA8 (cell division cycle associated 8)
- CLSPN (claspin)
- MMACHC (metabolism of cobalamin associated C)
- KIFC1 (kinesin family member C1)
- CDK4 (cyclin dependent kinase 4)
- ENO1 (enolase 1)
- FGFR4 (fibroblast growth factor receptor 4)
- ECT2 (epithelial cell transforming 2)
- CCNB1 (cyclin B1)
- SYTL3 (synaptotagmin like 3)
- AURKB (aurora kinase B)
- GPATCH3 (G-patch domain containing 3)
- PRAME (PRAME nuclear receptor transcriptional regulator)
- CLU (clusterin)
- TYRO3 (TYRO3 protein tyrosine kinase)
- PRR11 (proline rich 11)
- CCNA2 (cyclin A2)
- NUFIP1 (nuclear FMR1 interacting protein 1)
- AMD1 (adenosylmethionine decarboxylase 1)
- RRM2 (ribonucleotide reductase regulatory subunit M2)
- LTO1 (LTO1 maturation factor of ABCE1)
- PRELID3B (PRELI domain containing 3B)
- AURKA (aurora kinase A)
- KIF20A (kinesin family member 20A)
- USP37 (ubiquitin specific peptidase 37)
- KNL1 (kinetochore scaffold 1)
- FBXO44 (F-box protein 44)
- UBE2S (ubiquitin conjugating enzyme E2 S)
- ZMYND19 (zinc finger MYND-type containing 19)
- RAD54B (RAD54 homolog B)
- SKP2 (S-phase kinase associated protein 2)
- CEP72 (centrosomal protein 72)
- HMGCS1 (3-hydroxy-3-methylglutaryl-CoA synthase 1)
- DUSP14 (dual specificity phosphatase 14)
- TK1 (thymidine kinase 1)
- EXO1 (exonuclease 1)
- CYB5D2 (cytochrome b5 domain containing 2)
- DNA2 (DNA replication helicase/nuclease 2)
- CBY1 (chibby 1, beta catenin antagonist)
- SHQ1 (SHQ1, H/ACA ribonucleoprotein assembly factor)
- TEX15 (testis expressed 15, meiosis and synapsis associated)
- NDC80 (NDC80 kinetochore complex component)
- CENPF (centromere protein F)
- NUF2 (NUF2 component of NDC80 kinetochore complex)
- SUV39H1 (SUV39H1 histone lysine methyltransferase)
- PRC1 (protein regulator of cytokinesis 1)
- PTTG1 (PTTG1 regulator of sister chromatid separation, securin)
- ZRANB1 (zinc finger RANBP2-type containing 1)
- HSF2 (heat shock transcription factor 2)
- KIF20B (kinesin family member 20B)
- ODC1 (ornithine decarboxylase 1)
- CENPM (centromere protein M)
- CCNB2 (cyclin B2)
- INCENP (inner centromere protein)
- UBE2C (ubiquitin conjugating enzyme E2 C)
- ANTKMT (adenine nucleotide translocase lysine methyltransferase)
- ACD (ACD shelterin complex subunit and telomerase recruitment factor)
- GABARAPL2 (GABA type A receptor associated protein like 2)
- CDC123 (cell division cycle 123)
- TOP2A (DNA topoisomerase II alpha)
- HOXB7 (homeobox B7)
- SPC25 (SPC25 component of NDC80 kinetochore complex)
- KIF22 (kinesin family member 22)
- SCARA3 (scavenger receptor class A member 3)
- COA5 (cytochrome c oxidase assembly factor 5)
- MELK (maternal embryonic leucine zipper kinase)
- SAPCD2 (suppressor APC domain containing 2)
- PRELID1 (PRELI domain containing 1)
- S100A5 (S100 calcium binding protein A5)
- MRFAP1 (Morf4 family associated protein 1)
- CTNNAL1 (catenin alpha like 1)
- NPRL3 (NPR3 like, GATOR1 complex subunit)
- ZNF124 (zinc finger protein 124)
- CPA4 (carboxypeptidase A4)
- MIS18BP1 (MIS18 binding protein 1)
- DEDD (death effector domain containing)
- LARGE2 (LARGE xylosyl- and glucuronyltransferase 2)
- UBE2T (ubiquitin conjugating enzyme E2 T)
- GTSE1 (G2 and S-phase expressed 1)
- KIF18A (kinesin family member 18A)
- ENC1 (ectodermal-neural cortex 1)
- FBXL16 (F-box and leucine rich repeat protein 16)
- PIMREG (PICALM interacting mitotic regulator)
- RGN (regucalcin)
- KIF11 (kinesin family member 11)
- ZNHIT6 (zinc finger HIT-type containing 6)
- MED12L (mediator complex subunit 12L)
- POLR3H (RNA polymerase III subunit H)
- GAS2L3 (growth arrest specific 2 like 3)
- TYMS (thymidylate synthetase)
- SGO2 (shugoshin 2)
- WRAP73 (WD repeat containing, antisense to TP73)
- RAD51AP1 (RAD51 associated protein 1)
- LTV1 (LTV1 ribosome biogenesis factor)
- FSIP2 (fibrous sheath interacting protein 2)
- MYBL2 (MYB proto-oncogene like 2)
- EGFL7 (EGF like domain multiple 7)
- POLR1D (RNA polymerase I and III subunit D)
- AEBP2 (AE binding protein 2)
- HMMR (hyaluronan mediated motility receptor)
- CUEDC2 (CUE domain containing 2)
- PSRC1 (proline and serine rich coiled-coil 1)
- CDCA7 (cell division cycle associated 7)
- PLK1 (polo like kinase 1)
- BUB1B (BUB1 mitotic checkpoint serine/threonine kinase B)
- NUSAP1 (nucleolar and spindle associated protein 1)
- CDC20 (cell division cycle 20)
- RND3 (Rho family GTPase 3)
- SHCBP1 (SHC binding and spindle associated 1)
- ANLN (anillin, actin binding protein)
- DLGAP5 (DLG associated protein 5)
- ZNHIT3 (zinc finger HIT-type containing 3)
- DUOX1 (dual oxidase 1)
- KPNA2 (karyopherin subunit alpha 2)
- SACK1D (scaffolding CK1 anchoring protein D)
- GMNN (geminin DNA replication inhibitor)
- SLBP (stem-loop histone mRNA binding protein)
- KLHL21 (kelch like family member 21)
- DTL (denticleless E3 ubiquitin protein ligase adapter)
- TPX2 (TPX2 microtubule nucleation factor)
- LRR1 (leucine rich repeat protein 1)
- KCTD5 (potassium channel tetramerization domain containing 5)
- UCK2 (uridine-cytidine kinase 2)
- CDC6 (cell division cycle 6)
- SPDL1 (spindle apparatus coiled-coil protein 1)
- TRAIP (TRAF interacting protein)
- RAD51 (RAD51 recombinase)
- DAB2 (DAB adaptor protein 2)
- RFLNB (refilin B)
- KMT2B (lysine methyltransferase 2B)
- CEP55 (centrosomal protein 55)
- BUB1 (BUB1 mitotic checkpoint serine/threonine kinase)
- ADCY10 (adenylate cyclase 10)
- AXIN2 (axin 2)
- ORC6 (origin recognition complex subunit 6)
- FBXO5 (F-box protein 5)
- RAD52 (RAD52 DNA repair protein)
- RFWD3 (ring finger and WD repeat domain 3)
- FAM199X (family with sequence similarity 199, X-linked)
- KSR2 (kinase suppressor of ras 2)
- CDCA2 (cell division cycle associated 2)
- AUNIP (aurora kinase A and ninein interacting protein)
- ARHGEF26 (Rho guanine nucleotide exchange factor 26)

Gene set: ICG-001
